BF-08-RW47_0.1uM
Homo sapiens, Harmonizome dataset NIBR DRUG-seq U2OS MoA Box Gene Expression Profiles

Dose=0.1uM, N,N-dimethyl-2-(5-phenyl-1H-indol-3-yl)ethanamine, HTR1D agonist;5-HT1D Agonists targeting HTR1D (Novartis, 44211916)

Link: https://pubchem.ncbi.nlm.nih.gov/compound/44211916
Set type: drug perturbation
Association: gene-drug perturbation associations by differential expression of gene following drug perturbation
Measurement: gene expression by RNA-seq

Increased expression (23):
NEURL3 UQCRQ TNF MYL6 RPLP2 TKTL1 COX6A1 RPL11 C19orf33 EIF3K RPL19 C6orf58 IGFBP1 RPL36A-HNRNPH2 FAU PRR20G RPS19 TERT TRIM64 TMEM198 RNF223 RPLP0 RPS12

Decreased expression (3):
- UBAC1 (UBA domain containing 1)
- PMEPA1 (prostate transmembrane protein, androgen induced 1)
- SND1 (staphylococcal nuclease and tudor domain containing 1)
